BRD-A18328003_GDC-0980_SKBR3_24_h_0.04_um
Homo sapiens, Harmonizome dataset LINCS L1000 CMAP Signatures of Differentially Expressed Genes for Small Molecules

Set type: small molecule perturbation
Association: gene-small molecule associations by differential expression of gene following small molecule perturbation
Measurement: gene expression by L1000 assay

Increased expression (66):
- 1060P11.3
- AKAP9 (A-kinase anchoring protein 9)
- AMDHD2 (amidohydrolase domain containing 2)
- APOD (apolipoprotein D)
- ATP9A (ATPase phospholipid transporting 9A)
- AUTS2 (activator of transcription and developmental regulator AUTS2)
- AZGP1 (alpha-2-glycoprotein 1, zinc-binding)
- CAMK2N1 (calcium/calmodulin dependent protein kinase II inhibitor 1)
- CD55 (CD55 molecule (Cromer blood group))
- CD99 (CD99 molecule (Xg blood group))
- CDC42BPA (CDC42 binding protein kinase alpha)
- CDH11 (cadherin 11)
- CFD (complement factor D)
- CLEC2B (C-type lectin domain family 2 member B)
- CLMN (calmin)
- COBL (cordon-bleu WH2 repeat protein)
- CST1 (cystatin SN)
- DDX17 (DEAD-box helicase 17)
- DEPTOR (DEP domain containing MTOR interacting protein)
- ENPP1 (ectonucleotide pyrophosphatase/phosphodiesterase 1)
- ENPP4 (ectonucleotide pyrophosphatase/phosphodiesterase 4)
- ERBB4 (erb-b2 receptor tyrosine kinase 4)
- FST (follistatin)
- FZD5 (frizzled class receptor 5)
- GALNT6 (polypeptide N-acetylgalactosaminyltransferase 6)
- GALNT7 (polypeptide N-acetylgalactosaminyltransferase 7)
- GPR37 (G protein-coupled receptor 37)
- GRB7 (growth factor receptor bound protein 7)
- GSE1 (Gse1 coiled-coil protein)
- HNMT (histamine N-methyltransferase)
- ID2 (inhibitor of DNA binding 2)
- IFITM1 (interferon induced transmembrane protein 1)
- IRS2 (insulin receptor substrate 2)
- JARID2 (jumonji and AT-rich interaction domain containing 2)
- KDM5A (lysine demethylase 5A)
- KLHDC2 (kelch domain containing 2)
- LAMP2 (lysosome associated membrane protein 2)
- LXN (latexin)
- MAFF (MAF bZIP transcription factor F)
- MLPH (melanophilin)
- NBPF10 (NBPF member 10)
- OBSL1 (obscurin like cytoskeletal adaptor 1)
- PALLD (palladin, cytoskeletal associated protein)
- PDCD6 (programmed cell death 6)
- PNMA2 (PNMA family member 2)
- PRSS8 (serine protease 8)
- PTPN6 (protein tyrosine phosphatase non-receptor type 6)
- RPS27L (ribosomal protein S27 like)
- RPS4Y1 (ribosomal protein S4 Y-linked 1)
- RSRP1 (arginine and serine rich protein 1)
- SAT1 (spermidine/spermine N1-acetyltransferase 1)
- SECISBP2L (SECIS binding protein 2 like)
- SH3BGRL (SH3 domain binding glutamate rich protein like)
- SH3BP4 (SH3 domain binding protein 4)
- SLC67A1 (solute carrier family 67 member 1)
- SMARCA1 (SNF2 related chromatin remodeling ATPase 1)
- SOX9 (SRY-box transcription factor 9)
- SPDEF (SAM pointed domain containing ETS transcription factor)
- SPRY1 (sprouty RTK signaling antagonist 1)
- SRPX (sushi repeat containing protein X-linked)
- SYNJ2 (synaptojanin 2)
- TNFSF4 (TNF superfamily member 4)
- TRIM2 (tripartite motif containing 2)
- VAV3 (vav guanine nucleotide exchange factor 3)
- VEGFC (vascular endothelial growth factor C)
- WASL (WASP like actin nucleation promoting factor)

Decreased expression (69):
BIRC5, RTN1, MKI67, ANXA2, IL32, MGP, TACC3, NCAPG, CDCA3, BUB1, CKS2, CHEK2, IL7R, S100A2, GTSE1, KRT6A, EBP, IGL, KIF4A, PLAC8, CDK1, UBE2S, CCNB1, CENPA, MYBL2,
STMN1, CCL20, CEP55, AURKA, CDC20, BEX1, DKK1, CCNB2, HMMR, CDKN2C, PARP2, DDX39A, H4C3, EZH2, TPX2, KPNA2, RRM2, TGFBI, PBK, KIF20A, PLK1, CDC25A, CENPE, FGFR3, ANP32E,
CDKN3, PELI1, NEK2, DHRS2, PFN2, SERPINA1, DLGAP5, YKT6, PTTG1, DCK, TUBB6, CCNA2, KRT13, NDC80, ANXA1, ID1, LBR, UBE2C, KRT5
